Organism: Homo sapiens
Source: Enrichr library RummaGEO DrugPerturbations 2025 (part 1 of 2)
Set type: genes differentially expressed after treatment with a drug or compound
Resource: https://rummageo.com/

Up-regulated or higher (1644):
A2M, AARS1, AARS2, AARSD1, ABCB10, ABCC10, ABCC2, ABCD4, ABHD16A, ABHD4, ABLIM3, ACAA1, ACACB, ACAD10, ACAD11, ACOT11, ACOT8, ACP6, ACSF2, ACSF3, ACSS2, ACTA2, ACTR1B, ACTR3B, ADAM19,
ADAMTS17, ADAMTS7, ADARB1, ADAT1, ADCK5, ADCY2, ADCY9, ADGRB1, ADGRL1, ADHFE1, ADIPOR2, ADPRM, AEBP1, AEBP2, AFAP1, AFAP1L1, AFAP1L2, AFF4, AFG2B, AGA, AGAP9, AGO1, AGO4, AGPAT3, AGTPBP1,
AHI1, AKAP17A, AKAP8, AKR1A1, AKT3, ALCAM, ALDH1A1, ALDH1A3, ALDH1L2, ALDH2, ALDH5A1, ALDH6A1, ALDH7A1, ALDH9A1, ALS2, AMOT, AMOTL2, ANGPT2, ANK2, ANKHD1, ANKMY1, ANKMY2, ANKRD13C, ANKRD13D, ANKRD23,
ANKRD28, ANKRD30B, ANKRD36B, ANKRD6, ANKS1A, ANKS3, ANO4, ANPEP, AP3B1, AP3M2, AP3S2, AP5Z1, APBB3, APLF, APOBEC3G, APOD, APOE, ARB2A, ARFGAP3, ARFRP1, ARHGAP39, ARHGAP42, ARHGEF11, ARHGEF2, ARID4A,
ARID4B, ARL10, ARL16, ARMC9, ARMCX4, ARMH3, ARMH4, ARRDC3, ARRDC4, ARSD, ARVCF, AS3MT, ASAP1, ASAP2, ASAP3, ASB9, ASMTL, ASPNAT, ASPSCR1, ASRGL1, ASXL1, ATAD1, ATAD3B, ATE1, ATF4,
ATF7IP2, ATG12, ATG2B, ATIC, ATM, ATP13A1, ATP6V0A1, ATP6V1B2, ATP6V1H, ATP8B2, ATP9B, AZIN1, AZIN2, B4GALNT3, B4GALT4, B4GALT7, BAHCC1, BAZ2A, BBC3, BBS1, BBS2, BBS4, BBS5, BCAN, BCAS3,
BCKDHA, BCL2A1, BCL2L13, BCR, BDP1, BEX4, BFAR, BFSP1, BICD1, BLCAP, BLMH, BMERB1, BMF, BMP1, BMPR1B, BOD1, BOK, BPHL, BRD1, BRD2, BRD4, BRF2, BRMS1L, BRPF3, BSDC1,
BTBD1, BTN2A1, BTN3A2, C10orf90, C11orf96, C12orf57, C1orf21, C1orf50, C1orf54, C1S, C21orf91, C2CD2, C4A, C5orf15, C6orf62, C8orf33, CACNA1H, CACNB1, CALY, CAND2, CAPN10, CAPN7, CARD14, CARMIL1, CASKIN1,
CBARP, CBFA2T2, CC2D1B, CCDC142, CCDC146, CCDC191, CCDC25, CCDC57, CCDC7, CCDC8, CCDC88A, CCDC91, CCHCR1, CCNB1IP1, CCND1, CCNG1, CCNL1, CCS, CCSER2, CD200, CD22, CD36, CD70, CD74, CDC16,
CDC42BPG, CDH15, CDH19, CDK20, CDK2AP2, CDK5RAP1, CDKN2AIP, CDPF1, CEACAM1, CECR2, CELSR1, CEMIP, CENPV, CEP164, CEP170B, CEP295, CEP63, CERS1, CERS4, CERT1, CES2, CFAP61, CFLAR, CGGBP1, CHCHD6,
CHD1, CHD1L, CHD3, CHD6, CHKA, CHKB, CHL1, CHMP2B, CIITA, CIRBP, CITED1, CLASRP, CLCN2, CLCN4, CLCN6, CLCN7, CLDN11, CLEC11A, CLEC2D, CLEC4F, CLHC1, CLIP3, CLIP4, CLK4, CLPX,
CLSTN1, CLTCL1, CLU, CMBL, CMTR1, CNIH3, CNPPD1, CNPY3, CNST, CNTN6, CNTNAP3, COG2, COL14A1, COL15A1, COL6A1, COL6A2, COL9A2, COL9A3, COLEC11, COLQ, COMT, COPA, COPS5, COPS7A, COPZ2,
COQ6, COQ8A, COQ8B, CORIN, CORO1B, CORO2B, COX18, CPM, CPNE1, CPXM1, CRBN, CREBL2, CREBRF, CRYAB, CRYL1, CRYZL1, CSF2RA, CSNK1D, CSPG4, CSPP1, CST1, CTHRC1, CTNNBIP1, CTSF, CTSG,
CTSO, CTXND1, CUL4B, CUL7, CUL9, CXorf38, CXXC5, CYB5R1, CYGB, CYP24A1, CYP39A1, CYP51A1, CYP7B1, CYTH3, CYTL1, D2HGDH, DACT1, DAGLA, DAPK1, DCAKD, DCP1B, DCP2, DCTD, DCTN4, DCXR,
DDIT3, DDR1, DDR2, DDX19B, DDX39A, DDX41, DDX46, DDX55, DDX60, DDX60L, DELE1, DENND3, DERA, DGKD, DHDDS, DHRS3, DHX34, DHX35, DHX38, DHX58, DHX9, DIP2A, DIPK1C, DIS3L2, DLGAP3,
DLGAP4, DLL3, DLX2, DMTF1, DNAAF9, DNAI4, DNAJA4, DNAJB2, DNAJB9, DNAJC25, DNAJC7, DNASE1, DNM1L, DNMT3A, DNPEP, DOCK6, DOP1B, DPH2, DPH3, DPP3, DPP8, DPY19L3, DPY19L4, DPYSL4, DRC4,
DRG2, DSCAM, DSTYK, DTD1, DTNB, DUS3L, DUSP16, DUSP28, DXO, DYNC2H1, DZIP1L, EARS2, EDEM3, EDNRB, EEF1A2, EFCAB13, EFEMP2, EFHC1, EFHD1, EFNB3, EGF, EGR1, EHHADH, EIF3C, EIF4A2,
EIF5, ELMO2, ELOVL2, EMC2, EMG1, EMILIN1, EML2, ENTPD5, ENTREP1, EPB41, EPB41L1, EPDR1, EPG5, EPHA2, EPHB4, EPHX2, EPS15, EPS8, EPS8L1, ERAP1, ERAP2, ERC1, ERCC2, ERCC5, ERCC6L2,
ERMAP, ERMARD, ETNK1, ETNK2, ETV4, ETV5, EVA1A, EVC, EXOC2, EXOC6B, EXTL1, EYA1, EYA3, F2R, FAM114A2, FAM13B, FAM149B1, FAM174B, FAM193A, FAM219B, FAM227A, FAM43A, FAM86B1, FAM89A, FARP2,
FASN, FASTKD4, FAXDC2, FBLIM1, FBLN1, FBLN2, FBXL2, FBXL6, FBXO17, FBXO2, FBXO22, FBXO31, FBXO38, FBXO44, FBXO9, FBXW4, FBXW8, FCGRT, FCHO2, FCSK, FER, FERRY3, FGD4, FGF13, FGGY,
FGL2, FKBP10, FKBP4, FKBP5, FLT1, FOXO3B, FREM1, FRMD4B, FSCN1, FSD1L, FSTL5, FZD6, FZR1, G3BP2, GABARAPL1, GAL3ST4, GALNT10, GALNT15, GAMT, GARNL3, GARS1, GATA4, GATD3, GCC2, GCFC2,
GDPD5, GFM2, GGT7, GIGYF2, GIPC3, GJB1, GLB1L, GLCE, GLI2, GLMN, GMPR, GNAS, GNG12, GNG7, GOLGA7, GOLGB1, GOLT1B, GON4L, GORAB, GOSR2, GPAM, GPATCH8, GPC4, GPCPD1, GPHRA,
GPR108, GPR143, GPR155, GPRASP2, GPRC5B, GPSM3, GRAMD2B, GRAMD4, GREB1, GSTP1, GTF2IRD2B, GTF3C1, GTF3C3, GTPBP1, GTPBP6, GUF1, GUSB, GYG2, H1-0, H2AC6, H6PD, HABP4, HACD3, HACE1, HACL2,
HAS2, HDAC11, HDAC3, HDAC5, HELZ2, HERC5, HERPUD1, HEXA, HEY1, HGH1, HIBADH, HINFP, HLA-B, HLA-C, HLA-DMA, HLA-DMB, HLA-DRA, HLA-DRB3, HLA-DRB4, HLA-E, HLA-F, HLCS, HM13, HMBOX1, HMG20A,
HMG20B, HMGCR, HMGXB3, HNRNPH1, HNRNPH3, HNRNPLL, HOGA1, HOMER2, HOXB13, HOXB4, HOXB7, HOXD1, HPGD, HPS1, HPS5, HR, HRK, HSD17B14, HSD17B4, HSF1, HSPA2, HSPA9, HUS1, IARS1, ICAM1,
ICOSLG, ID2, ID4, IDE, IDH1, IER2, IFRD1, IFT122, IFT140, IFT172, IFT52, IGBP1, IGDCC4, IGF1R, IGF2BP3, IGFBP2, IGFBP4, IGHMBP2, IL10RB, IL12RB2, IL17RA, ILKAP, ING4, INPP4A, INPP4B,
INPP5B, INPP5F, INSYN2B, INTS13, INTS3, INTS4, INTS6L, INTS8, IP6K3, IPO11, IPO13, IPO8, IQCB1, IQGAP1, IREB2, IRF4, ITCH, ITFG2, ITGA1, ITGA10, ITGA9, ITIH5, ITLN2, IVNS1ABP, JADE2,
JAG2, JAK2, JMY, JRK, JUP, KANK1, KANSL1, KATNIP, KAZN, KCNN3, KDM1B, KDM2A, KDM3B, KDM4A, KDM5A, KDM5B, KDM6A, KDR, KHDC4, KHDRBS3, KIAA0753, KIAA1614, KIAA1755, KIF17, KIF26A,
KIF3A, KIF7, KLC4, KMT5B, KRABD3, KREMEN1, KRTAP11-1, KRTAP19-1, KSR1, L3MBTL2, LAMA4, LAMC3, LARP6, LARS1, LAYN, LEMD2, LGI3, LIAS, LIMD1, LIMK2, LIN9, LINS1, LMF1, LNX1, LOC102724560,
LONRF1, LOXL2, LOXL3, LOXL4, LPAR1, LPAR3, LPCAT3, LPIN1, LRATD2, LRP3, LRP5, LRP6, LRRC14, LRRC23, LRRC28, LRRC37A2, LRRK1, LRRK2, LSAMP, LTK, LUC7L, LYPD6, LYSMD4, LZTS1, MAFF,
MAFG, MAGED2, MAGOHB, MAN2A2, MAN2B2, MAP1LC3A, MAP3K1, MAP3K14, MAP7D2, MAP9, MAPK8IP2, MAPK8IP3, MARS1, MATR3, MAU2, MBTD1, MCAM, MCC, MCCC1, MCEE, MCF2L, MCM3AP, MCOLN3, MCRIP1, MDM2,
MECR, MED12, MED21, MEF2A, MEF2C, METAP1, METAP2, METTL22, METTL2B, METTL6, METTL9, MFAP3, MFGE8, MFSD12, MGAT5, MGRN1, MIA, MIA3, MICA, MICAL3, MICOS10-NBL1, MICU3, MIMS2, MINAR1, MKLN1,
MKRN2, MLANA, MLF2, MLLT11, MLYCD, MMAB, MMP1, MMP13, MMP15, MMP17, MMS19, MMUT, MOK, MORC3, MPP3, MPZ, MRI1, MRPL21, MRPS35, MRPS6, MRRF, MRS2, MSH3, MSN, MSTO1,
MTA3, MTERF4, MTG2, MTHFR, MTMR10, MTMR14, MTO1, MTREX, MTSS1, MTSS2, MX1, MX2, MXI1, MYH10, MYH14, MYH3, MYL9, MYLIP, MYNN, MYO18A, MYO1B, MYO1D, MYOZ1, MYSM1, NAA25,
NAA35, NAALADL2, NAGLU, NAIP, NANOS1, NANS, NAPB, NAPRT, NAPSA, NBAS, NBPF1, NBPF11, NBPF12, NCAM1, NCAPG, NCBP1, NCDN, NCOA3, NDRG1, NDST1, NDUFAF5, NDUFAF6, NDUFV1, NECAP1, NEK8,
NEK9, NELFCD, NEMF, NEURL4, NFASC, NFATC2, NFATC4, NFKBIE, NFRKB, NFX1, NFYA, NGLY1, NINL, NIPAL2, NISCH, NKX2-4, NLRX1, NMNAT1, NMRK1, NOL10, NOL8, NOM1, NOP2, NOP58, NOTCH2NLC,
NPAT, NPHP3, NPIPB11, NPIPB12, NPIPB15, NPIPB3, NPIPB5, NPR1, NR1D1, NR1D2, NR4A1, NRAS, NRCAM, NSG1, NSMCE1, NSMCE2, NT5C2, NT5C3A, NT5M, NTN1, NUBPL, NUP210, NUP88, NUPR1, NVL,
OARD1, OBSCN, OBSL1, ODAD4, ODR4, OGA, OGDHL, OLIG2, OMA1, OPLAH, OPN3, OPRD1, OR3A2, OSBPL1A, OSBPL2, OSBPL9, OSER1, OSGIN1, OXNAD1, P2RX7, P3H1, P3H2, P3H3, P3H4, PABPC1,
PACS1, PACSIN2, PANK2, PANX2, PAPLN, PAPSS1, PAQR7, PAQR8, PARL, PARN, PARP6, PARVB, PATL1, PAX3, PBX4, PCDH1, PCDH7, PCDH9, PCDHGA12, PCDHGC3, PCIF1, PCMTD1, PCNP, PCNT, PCSK1N,
PCSK6, PCSK7, PDE11A, PDE3B, PDE4DIP, PDE8A, PDE9A, PDGFB, PDIA5, PDLIM3, PDRG1, PDXDC1, PDXK, PELI3, PEX5, PEX6, PGAP1, PGGT1B, PHB2, PHC3, PHF1, PHF20, PHGDH, PHKA2, PHLDA3,
PHLDB1, PHTF2, PI15, PIBF1, PIGA, PIGG, PIGT, PIK3AP1, PIK3R3, PINX1, PIP4P2, PIR, PITPNM1, PKNOX2, PLA2G6, PLAT, PLCB4, PLCD1, PLCG1, PLCL1, PLD3, PLEC, PLEKHO2, PLK2, PLTP,
PLXNA2, PLXNB1, PLXNB2, PLXND1, PMS2, PNKD, PNMA2, PNMA8A, PNPLA3, POFUT2, POLGARF, POLH, POLK, POLM, POLR2J3, POLR2K, POLR3C, PPARA, PPFIBP1, PPIE, PPIP5K2, PPM1K, PPP1R12B, PPP1R21, PPP1R37,
PPP2R3B, PPP6R2, PPP6R3, PRAG1, PRDM7, PRDX1, PREX1, PRICKLE2, PRKAB1, PRKAB2, PRKD2, PRKRIP1, PRMT2, PRMT7, PRMT9, PROC, PRPF3, PRPF38B, PRPF39, PRR3, PRR5, PRRX2, PRSS33, PSME4, PTBP2,
PTCD2, PTCD3, PTCH1, PTEN, PTGR3, PTK2, PTK2B, PTK7, PTP4A3, PTPN4, PTPRF, PTPRU, PTPRZ1, PTTG1IP, PWP2, PXDN, PYCARD, PYCR1, PYGB, PYROXD1, PYROXD2, QPRT, R3HDM2, RAB38, RAB3GAP1,
RAB3GAP2, RAB4A, RAB5A, RABGAP1L, RAD50, RAD52, RAD9A, RALGPS2, RANBP10, RANBP17, RAP1GAP, RAPGEF2, RASA3, RASGEF1A, RB1CC1, RBM10, RBM14-RBM4, RBM39, RBM4, RBMS2, RBMS3, RBSN, RCAN1, RCE1, RCOR3,
REEP6, RELL2, RENBP, RETSAT, REXO5, RGS20, RGS3, RHBDD2, RHBDD3, RHOBTB3, RHOD, RHOQ, RHOT2, RIDA, RIMKLB, RIPK4, RIPOR2, RNASE12, RNASEL, RNF13, RNF14, RNF170, RPE, RPL10A, RPRD1B,
RPS6KB1, RPS6KB2, RRAGB, RRBP1, RRM2B, RSF1, RSRC2, RTP4, RUFY1, RUSF1, RWDD2B, RXRB, RYBP, S100A1, S100A13, S100B, SAFB, SAFB2, SAMM50, SARM1, SBF1, SC5D, SCAF1, SCAMP4, SCAPER,
SCARF2, SCD, SCG2, SCIN, SCMH1, SCRN1, SCUBE2, SCUBE3, SCYL3, SDC1, SDC4, SDCBP, SDCCAG8, SDR39U1, SECISBP2, SELENBP1, SELENOO, SELENOS, SELENOW, SEMA6A, SEMA6D, SENP7, SEPTIN4, SEPTIN5, SEPTIN6,
SERPINA2, SERPINB9, SERTAD4, SESN2, SESN3, SETD4, SETD6, SETDB1, SEZ6L2, SF3B1, SF3B3, SFPQ, SFRP1, SFXN3, SGCD, SGK1, SGK3, SGTB, SH3BP5L, SH3PXD2A, SH3YL1, SHARPIN, SHC1, SHMT2, SHROOM1,
SHROOM3, SIAE, SIK2, SIN3B, SINHCAF, SIRPA, SIRT5, SKIC3, SLAMF7, SLC12A4, SLC12A7, SLC13A3, SLC16A4, SLC16A5, SLC18B1, SLC20A1, SLC22A15, SLC22A17, SLC22A5, SLC24A1, SLC24A5, SLC25A13, SLC25A23, SLC25A37, SLC25A4,
SLC25A43, SLC26A2, SLC27A1, SLC27A3, SLC29A2, SLC2A10, SLC2A3, SLC30A1, SLC33A2, SLC35B3, SLC35E2B, SLC35G1, SLC35G2, SLC35H1, SLC36A4, SLC38A1, SLC38A2, SLC38A6, SLC38A7, SLC44A2, SLC44A3, SLC4A3, SLC4A5, SLC4A7, SLC5A3,
SLC6A6, SLC6A9, SLC7A6OS, SLC7A8, SLC9A1, SLC9A8, SLFN5, SLU7, SMARCA1, SMC5, SMG5, SMG6, SMG7, SMIM10L1, SMOX, SMPD2, SNAI2, SNCB, SNED1, SNRNP48, SNRPA1, SNTB1, SNX1, SNX10, SNX25,
SNX5, SORCS1, SORL1, SOX13, SOX5, SOX8, SPAG9, SPATA18, SPATA22, SPATA6, SPATA9, SPEG, SPIDR, SPIRE2, SPON2, SPRY1, SPRY4, SPSB2, SPTBN1, SPTBN2, SPTLC1, SQSTM1, SRBD1, SRC, SREBF2,
SREK1, SRFBP1, SRGAP2, SRGAP2B, SRRM1, SRRT, SRSF3, SRSF4, SRSF6, SRSF7, SSH3, ST13, ST3GAL3, ST3GAL4, ST3GAL6, ST6GAL1, ST7L, ST8SIA1, STAG3, STAT5A, STING1, STK10, STK16, STK24, STK32A,
STN1, STS, STX1A, STXBP6, SUCO, SUGP1, SULF2, SUPT3H, SUSD1, SYCP2, SYNGAP1, SYNGR1, SYNM, SYT3, SZT2, TAF1, TAF1D, TAF2, TAMM41, TANC1, TANGO2, TAPBPL, TARBP1, TARS3, TASP1,
TATDN1, TBC1D22A, TBC1D23, TBC1D2B, TBC1D4, TBC1D5, TBCD, TBCE, TBCK, TBL2, TBX18, TBX3, TCERG1, TCF25, TCTA, TDRD7, TECPR2, TENT2, TEP1, TESK2, TFAP2E, TGFBR1, TGIF2, TGM2, THADA,
THEM4, THOC2, THRAP3, THUMPD2, TIGAR, TIMM44, TIMM50, TINCR, TM7SF3, TM9SF4, TMCC2, TMEM117, TMEM131, TMEM134, TMEM135, TMEM140, TMEM161B, TMEM163, TMEM164, TMEM183A, TMEM222, TMEM255A, TMEM260, TMEM268, TMEM42,
TMEM47, TMEM64, TMEM67, TMEM8B, TMF1, TMLHE, TMPRSS4, TMTC1, TNKS, TNPO1, TNPO2, TNPO3, TNS1, TNS3, TOE1, TOGARAM1, TOM1L2, TOMM34, TOP2B, TOP3B, TOP6BL, TP53INP1, TPCN2, TPM2, TPP2,
TRA2A, TRA2B, TRAF4, TRAPPC10, TRAPPC11, TRAPPC6A, TRAPPC9, TRIB1, TRIM2, TRIT1, TRMT2A, TRMT44, TRMU, TRNAU1AP, TRNP1, TRNT1, TRO, TRPC1, TRPC4AP, TRPM1, TRPM4, TRPM7, TRPM8, TRPV2, TSC22D3,
TSEN2, TSNARE1, TSNAX, TSNAXIP1, TSPAN14, TSPAN7, TSPAN9, TSPYL2, TSPYL5, TTC12, TTC13, TTC19, TTC21A, TTC23, TTC3, TTC38, TTLL10, TUBB4A, TUBG2, TULP3, TUT7, TXNDC11, TXNDC16, TXNRD2, TXNRD3,
TYR, TYW1B, TYW5, U2AF1, UACA, UBAP2, UBE2L6, UBE4A, UBE4B, UBFD1, UBLCP1, UBQLN1, UBR2, UBR3, UBR5, UBXN6, UFD1, UFSP2, UGGT2, UHRF2, UIMC1, ULK2, UNC5CL, UNC93B1, UPF1,
UQCC1, URB1, UROD, USP24, USP35, USP39, USP4, USP40, USP48, USP5, USP51, USP53, USP9Y, UTP14A, UTY, VAX2, VEGFD, VILL, VIPAS39, VIRMA, VPS11, VPS28, VPS33B, VPS52, VSIG2,
WARS1, WASHC1, WASHC2C, WASHC4, WASHC5, WDPCP, WDR11, WDR26, WDR35, WDR4, WDR45B, WDR55, WDR59, WDR73, WDR83, WFDC1, WHAMM, WHR1, WNK1, WNK3, WNK4, WTIP, WWC2, WWC3, WWP1,
WWP2, XPC, XPNPEP3, XPO6, XRN1, YARS1, YBEY, YBX3, YIF1A, YPEL2, YPEL5, YTHDC1, YTHDC2, ZBTB10, ZC3H13, ZC3H6, ZC3H7A, ZC3H7B, ZCWPW1, ZDBF2, ZDHHC24, ZDHHC3, ZDHHC7, ZFAND2A, ZFAND3,
ZFP36L1, ZFP41, ZFYVE26, ZFYVE27, ZKSCAN1, ZMAT3, ZMYM4, ZMYND8, ZNF213, ZNF260, ZNF274, ZNF276, ZNF280A, ZNF335, ZNF346, ZNF354C, ZNF362, ZNF367, ZNF383, ZNF384, ZNF451, ZNF512, ZNF517, ZNF532, ZNF550,
ZNF595, ZNF608, ZNF618, ZNF638, ZNF654, ZNF689, ZNF703, ZNF75A, ZNF75D, ZNF76, ZNF827, ZNF853, ZNF875, ZNFX1, ZNG1B, ZNG1C, ZNG1E, ZSCAN18, ZSCAN32

Down-regulated or lower (1843):
POLR2L, SDF2L1, SPC24, SELENOF, CLPTM1L, BLOC1S1, CD164, ITGB8, PLEKHF2, TMEM97, CELF2, SH2B3, YIF1B, PROS1, DDX18, STX17, GABRA5, SPOCD1, CEP128, NAPG, ILK, ABCA2, GLYAT, GPN3, FBH1,
NRM, RPL35A, PPP1R12A, PSME3, MTFP1, LRRC59, CAPZA1, GAB2, FTL, RSRC1, SLC16A6, VPS29, PRC1, THOC6, TRIM65, TMPO, CD99L2, CLDN23, RSAD1, PELP1, NUP50, RFC3, CISD2, DAB2, TP53RK,
ZNF830, CDCA4, GASK1B, ERP44, DHX34, L1CAM, CYTH1, MRPS26, ABCE1, OAS3, ELF4, SCD5, RMI2, IMPDH2, APOBEC3B, CREG1, RPS27A, AKR1B1, UBE2V1, LMAN1, DYNLL2, VEZF1, DTNA, ACAA2, SUN1,
TOR4A, TTK, CTDP1, CTDNEP1, KRR1, TP53I11, MYCBP2, DSG2, HROB, UXS1, TCF19, HMOX1, ACTR2, PGAM5, EXOSC9, IFI27, UXT, GPC1, CBX8, MYL6, SURF4, ORC6, IGF2R, EN1, CENPO

Gene list: GSE213588 8 V 0 TRAMETINIB HUMAN
Study: GSE213588
